Silenced gene: ATP5ME
Species: Homo sapiens
Database: CM4AI KOLF21J CRISPRi Gene Perturbation Atlas, Harmonizome

Up-regulated genes (233):
ACSM1, ACSM6, ADAMTS20, ADAP1, ADPRHL1, AGT, AGXT2, AKR1C2, ALDH1A2, ALG10, ALOXE3, AMN, ANAPC16, ANK2, ANKRD62, ARFRP1, ARHGEF15, ARMC5, ASGR2, ATXN7L2, BSDC1, C16orf78, C17orf114, C2CD4B, C4orf51,
C8orf74, CA4, CARS1, CASR, CCDC106, CCN3, CCNB1, CD19, CD55, CDC16, CDCP2, CEBPE, CEL, CEP162, CEP192, CIMIP2A, CNGB1, CNPY2, COBL, COL6A2, CRYBB2, CTXN2, CX3CL1, CXCR4, CYP2A13,
DLG3, DNAJB6, DNASE1L2, DPEP2, DPH1, DPPA3, DSPP, EBI3, EFHB, EHMT2, ESD, F8A1, FADS6, FAM181B, FBXO40, FCER1G, FETUB, FGD2, FHDC1, FOXA2, FPR1, FUT3, FXR2, GAB3, GABRB2,
GAL, GCM2, GET3, GNG3, GNG8, GNRHR, GP1BA, GPR146, GPR75, GPRASP1, GPRC5A, GRM2, GSC, GTF2IRD2, GYS2, GZMM, H3C4, HAPLN4, HEATR9, HES4, HKDC1, HUNK, IHH, IL1A, IL1RAP,
IL23R, IL4I1, IMPG2, INHBB, INIP, ITGAL, KCNA6, KCNH3, KCNJ4, KLF4, KLHL32, KRTAP5-11, LCP1, LEP, LGALS4, LILRB3, LMNTD1, LRRC36, LRRC43, LRRC53, LRRC61, LYSET, MAGEB17, MANSC4, MATCAP2,
MCF2, MIA3, MID2, MINDY4B, MLN, MMD2, MNX1, MOB3C, MOG, MOK, MRAP, MYO1C, NAT2, NBPF8, NCBP2, NCMAP, NDUFA3, NHLH2, NPFFR1, NPY2R, NXPE1, OAZ3, OR13A1, OR13J1, OR2A25,
OR2F1, OSGIN1, OXCT2, OXR1, PARP15, PCDH12, PCDHB14, PCDHGA7, PF4V1, PITHD1, PITX3, PLAAT4, PLAC8L1, PLCXD1, PNMA5, PRDM14, PRDM16, PRH2, PRR18, PUS3, RASD2, RGPD3, RPE, RPL17, RRAD,
RSPH1, RSPH4A, SAMSN1, SCIN, SCNN1G, SDSL, SH2D2A, SLC16A3, SLC46A2, SLC5A1, SLC6A1, SLC7A14, SLCO2A1, SLU7, SMCO3, SMIM38, SMIM41, SPATA16, SPINT3, STK25, SULT1A2, SYT4, TENM2, TFEC, THEM6,
TICAM1, TLE1, TMEM132A, TMEM132E, TNFRSF11B, TNFRSF19, TRAIP, TRIM15, TRIM32, TRIM7, TTC28, UBE2QL1, UBE2U, UBL5, UCP3, VAV2, VDR, VMA12, WEE1, WFS1, WIPI2, YY2, ZACN, ZBTB33, ZMYND12,
ZNF221, ZNF285, ZNF470, ZNF835, ZNF837, ZNF862, ZNF98, ZRANB2
